Organism: Homo sapiens
Source: Harmonizome dataset LINCS L1000 CMAP CRISPR Knockout Consensus Signatures
Set type: gene perturbation
Association: gene-gene associations by differential expression of gene A following perturbation of gene B
Measurement: gene expression by L1000 assay

Increased expression (250):
CA2, ID1, TBX2, GPM6B, CXCL14, ACKR3, TXNDC9, TCIM, SLC4A4, HSPA2, AQP3, FAM107A, MECOM, ID3, SELENBP1, LIMCH1, SLC26A2, FCGBP, SRI, ADIRF, NFATC3, NFASC, HEY1, CD14, MT1M,
DOCK4, FABP1, H2AZ2, CDO1, TSPAN12, ALOX5AP, FGFR3, CHKB, SLC14A1, CAMK2N1, STEAP3, LCP1, CLEC3B, RCAN2, IL1R1, PER3, SOSTDC1, EMX2, PSRC1, ADAM28, HSD11B2, ZIC1, ANOS1, DLD, GRAMD1C,
SEMA5A, PPP1R13B, AUTS2, CD9, CLU, THBD, FKBP1B, SETBP1, RTN1, ADH1C, SNCA, CA12, PUDP, PMP2, LAMP5, WFDC1, NELL1, PROM1, KAZN, NEFH, DYNLL1, FRZB, NDRG1, XPO7, HMGB3,
HMGCS2, RFTN1, SCGB2A1, FTH1, PLTP, KIF1A, LEPR, C14orf132, PLPP3, CYP4B1, PLCB1, DACH1, DDX60, ENPP4, GSTM3, FBP1, PLLP, PCK2, GPR183, ZNF331, BZW1, ABCD3, POLE2, CHP1, STMN2,
COL9A3, MYO5C, DDHD2, SIPA1L1, DZANK1, CACNA2D2, ABCA8, MPC1, SLC25A13, MAGI2, PUS7, RGCC, BCAS1, CEP70, SNAP25, ITM2C, MLH1, SCG5, KIF14, BCAT2, MS4A12, FOXG1, ABAT, TRPS1, MRTFB,
TMEM100, CNPY3, CX3CR1, PNPLA4, SERPINI1, ARAP3, ATRN, PLBD1, PPARGC1A, SGCE, CD93, PTGER4, ZC2HC1A, ACSL5, RB1, SIK1, ZG16, SPOCK2, GPC1, SDC2, MUC1, DLGAP5, IMPA1, SLC6A8, SCNN1B,
PCNA, APMAP, RGS1, CMTM6, SMC1A, PRKD3, SIX1, SLC25A32, SLC38A1, FCN3, SPON1, RAP1GDS1, TCF21, AQP8, TOB1, GNG11, PSMF1, NRIP3, LRRC17, MARCKS, SPA17, POGK, ADGRG6, ARL3, FBLN5,
SGPP1, GFAP, BAALC, SPRY1, NQO1, PIR, MAOA, MBOAT7, CPE, SLC39A6, ATP1A2, IQGAP2, ARPP19, LANCL1, ADGRL2, CPNE3, EFHD1, DENND1B, UGT2A3, SLC22A4, ADAMTSL3, CYB5R2, PCLO, TMEM47, PPP2R2B,
SLC26A3, NVL, CROT, UGT2B28, CXCL12, PLEKHB2, CSRP2, PLK1, BBOF1, SDHAF3, IFIT1, LPAR1, TMEM168, VEGFA, PRSS21, RXYLT1, PCSK1N, HACD3, ZMIZ1, DHRS3, TBCB, A2M, MVB12B, UGT2B17, ABCG1,
CEP15, NDRG2, ICMT, DCTPP1, EEF1E1, PTCH1, MKKS, CDC14B, BRD4, PLAT, COBLL1, PADI2, NBPF10, PCGF2, SRPK2, SAMSN1, TSPAN7, CHEK1, CFH, NXPE4, ACACA, KIF1B, SYBU, WIPF1, PER2

Decreased expression (248):
PDZK1IP1, LCN2, CASP10, KLK10, COL11A1, HMGCS1, REG1A, IRS2, REG3A, MMP1, CXCL5, CCL20, EIF5A, IKZF1, CD99, GREM1, PLAAT3, COL10A1, SFTPB, IKBKE, S100A8, GAS1, PLOD2, PLAU, DEPTOR,
HSPA1A, RAMP1, MMP7, TM4SF4, COQ8A, EIF1AY, SFTPA2, AMDHD2, NUSAP1, S100A7, NPEPL1, SLC6A14, DUOX2, DUSP5, CD55, MPHOSPH8, KLK5, RRAGD, TPSAB1, NMU, SERPINB5, AREG, SERPINE2, SLC16A1, RPS17,
CRCT1, NEU1, KDM5D, REG1B, MZB1, SFRP1, IL32, COL5A2, CD3E, CTNNB1, TRIM16, DSG3, LSM5, SPRR2B, S100A9, TMEM131L, CASP2, CFB, CITED2, SERPINB7, POLR1D, TARS1, TNFSF10, PCSK5, CRYBG1,
H2BC5, PDE4DIP, MAFB, EIF4B, PSAP, HOXC6, GBP2, POU2AF1, SEL1L3, AKR1B10, PNISR, JCHAIN, TNFAIP8, SRC, IGHMBP2, FXR1, TM4SF1, CEL, THBS2, GLS, PBXIP1, TM7SF2, TG, GCNT3, RNF128,
IL18, ATP10B, KDSR, CDK5R1, TIMM9, ADAMTS5, THAP11, RPS4Y1, ABHD4, LY96, NPTXR, SLC1A1, SLC3A2, LIPG, ZC3H13, ZMYM2, ZFC3H1, ALDH3A1, DES, TNFSF4, PI3, MMP11, TPP1, KRT18, AADAC,
SPRR1A, MYBPC1, RPS26, SCEL, APOB, SERPINB2, FYB1, MSRB2, SMPX, CRNN, DDX10, PDGFC, SAT1, ATP5PD, PKP1, APOD, ITGAV, SPON2, SC5D, ARGLU1, YBX3, TAPBPL, DEFB4A, PAK1, TMEM259,
RPL36, SMAD3, RPS27L, SERPINA1, TSPAN8, F12, PDLIM3, TNFRSF12A, ACADVL, TFAP2C, MMP12, TFF3, S100A10, P2RX1, PACSIN2, YAP1, PJA1, GLRX, ZNF451, PDLIM4, BACH1, UPP1, IL1RN, ASPN, FBXW7,
GATA6, FGF13, CEACAM5, TFF1, NSUN5P1, ATP6V1D, H2AC8, PLXNC1, KLHL24, TESC, TMEM106B, RBM26, TMPRSS11E, CCL21, KANK1, CXCL10, MAN2A1, SH3GL3, CCKBR, SPOCK1, CTSV, DSG1, CAV2, CD27, TGFBI,
COL15A1, GLG1, ITGA5, VGLL4, SPRR1B, PIM2, MCUB, NME3, ALDH1A3, MAP1LC3B, MARCHF6, ALDOB, LINC00623, KLK7, BTG1, PMEPA1, SLAMF7, CHAC1, SELL, EFR3A, TNFRSF17, TSHR, MTCL1, F5, CST1,
OGT, TSPAN6, HSPB1, GUCY2C, SMCO4, RIPOR2, CLDN1, SLC67A1, BMAL2, LRP4, CCL18, OLFML2B, CXCL13, MRPS30, LMAN2, ADRB2, CLCN7, TNFAIP2, CASP8, HLA-F, TBC1D15, PELI2, MRPL57

Gene set: TUBA4A
tubulin, alpha 4a. Microtubules of the eukaryotic cytoskeleton perform essential and diverse functions and are composed of a heterodimer of alpha and beta tubulin. The genes encoding these microtubule constituents are part of the tubulin superfamily, which is composed of six distinct families. Genes from the alpha, beta and gamma tubulin families are found in all eukaryotes. The alpha and beta tubulins represent the major components of microtubules, while gamma tubulin plays a critical role in the nucleation of microtubule assembly. There are multiple alpha and beta tubulin genes and they are highly conserved among and between species. This gene encodes an alpha tubulin that is a highly conserved homolog of a rat testis-specific alpha tubulin. Alternatively spliced transcript variants encoding different isoforms have been found for this gene. [provided by RefSeq, Jun 2013] (NCBI Entrez Gene Database, 7277)
Link: https://ncbi.nlm.nih.gov/gene/7277
